CPC006 SKMEL28 6H-BRD-A31107743-0.09
Homo sapiens, Enrichr library LINCS L1000 Chem Pert

Set type: genes differentially expressed after treatment with a drug or compound
Resource: https://clue.io/

Up-regulated or higher (139):
- CDKL1 (cyclin dependent kinase like 1)
- SIKE1 (suppressor of IKBKE 1)
- DENND2D (DENN domain containing 2D)
- MNAT1 (MNAT1 component of CDK activating kinase)
- SRC (SRC proto-oncogene, non-receptor tyrosine kinase)
- NUDT7 (nudix hydrolase 7)
- C5 (complement C5)
- SOX11 (SRY-box transcription factor 11)
- ALMS1 (ALMS1 centrosome and basal body associated protein)
- AKR1C2 (aldo-keto reductase family 1 member C2)
- PPP1R14B (protein phosphatase 1 regulatory inhibitor subunit 14B)
- RREB1 (ras responsive element binding protein 1)
- MAP2K3 (mitogen-activated protein kinase kinase 3)
- CALM1 (calmodulin 1)
- ITGA8 (integrin subunit alpha 8)
- GRIK1 (glutamate ionotropic receptor kainate type subunit 1)
- RPL31 (ribosomal protein L31)
- PLXNB1 (plexin B1)
- CHEK1 (checkpoint kinase 1)
- SLC38A7 (solute carrier family 38 member 7)
- RPS6 (ribosomal protein S6)
- FDFT1 (farnesyl-diphosphate farnesyltransferase 1)
- SOD2 (superoxide dismutase 2)
- SLC30A10 (solute carrier family 30 member 10)
- CCL25 (C-C motif chemokine ligand 25)
- RETREG2 (reticulophagy regulator family member 2)
- ERC2 (ELKS/RAB6-interacting/CAST family member 2)
- ATP2C1 (ATPase secretory pathway Ca2+ transporting 1)
- CRTAP (cartilage associated protein)
- PREPL (prolyl endopeptidase like)
- PKLR (pyruvate kinase L/R)
- ABRAXAS2 (abraxas 2, BRISC complex subunit)
- G6PC2 (glucose-6-phosphatase catalytic subunit 2)
- NQO2 (N-ribosyldihydronicotinamide:quinone dehydrogenase 2)
- DHRS2 (dehydrogenase/reductase 2)
- ZWINT (ZW10 interacting kinetochore protein)
- PLXDC1 (plexin domain containing 1)
- BTF3P11 (basic transcription factor 3 pseudogene 11)
- HSPH1 (heat shock protein family H (Hsp110) member 1)
- FAM131B (family with sequence similarity 131 member B)
- KRT5 (keratin 5)
- COQ8A (coenzyme Q8A)
- TBC1D1 (TBC1 domain family member 1)
- MAIP1 (matrix AAA peptidase interacting protein 1)
- MRPL19 (mitochondrial ribosomal protein L19)
- CPOX (coproporphyrinogen oxidase)
- PLVAP (plasmalemma vesicle associated protein)
- ASRGL1 (asparaginase and isoaspartyl peptidase 1)
- TMEM109 (transmembrane protein 109)
- SPPL2B (signal peptide peptidase like 2B)
- ADH5 (alcohol dehydrogenase 5 (class III), chi polypeptide)
- WSB2 (WD repeat and SOCS box containing 2)
- SMURF1 (SMAD specific E3 ubiquitin protein ligase 1)
- RPL18 (ribosomal protein L18)
- VEGFA (vascular endothelial growth factor A)
- PLP1 (proteolipid protein 1)
- SRPK3 (SRSF protein kinase 3)
- CNOT6 (CCR4-NOT transcription complex subunit 6)
- CNTN1 (contactin 1)
- POLR3F (RNA polymerase III subunit F)
- FSCN1 (fascin actin-bundling protein 1)
- SLC38A6 (solute carrier family 38 member 6)
- IMPDH1 (inosine monophosphate dehydrogenase 1)
- BCKDK (branched chain keto acid dehydrogenase kinase)
- COPS7A (COP9 signalosome subunit 7A)
- EDEM3 (ER degradation enhancing alpha-mannosidase like protein 3)
- DLGAP4 (DLG associated protein 4)
- IGHM (immunoglobulin heavy constant mu)
- TLR5 (toll like receptor 5)
- REEP4 (receptor accessory protein 4)
- ABR (ABR activator of RhoGEF and GTPase)
- PRX (periaxin)
- DTX3 (deltex E3 ubiquitin ligase 3)
- BAP1 (BRCA1 associated deubiquitinase 1)
- RBM15B (RNA binding motif protein 15B)
- POP5 (POP5 ribonuclease P/MRP subunit)
- ALOX5AP (arachidonate 5-lipoxygenase activating protein)
- WNT7A (Wnt family member 7A)
- RPA1 (replication protein A1)
- HNF4A (hepatocyte nuclear factor 4 alpha)
- PLTP (phospholipid transfer protein)
- CBFA2T2 (CBFA2/RUNX1 partner transcriptional co-repressor 2)
- PLXNA1 (plexin A1)
- PLSCR2 (phospholipid scramblase 2)
- SLC35E2A (solute carrier family 35 member E2A (pseudogene))
- SLC35E1 (solute carrier family 35 member E1)
- DNAH9 (dynein axonemal heavy chain 9)
- ADRB3 (adrenoceptor beta 3)
- SLC25A1 (solute carrier family 25 member 1)
- STX1A (syntaxin 1A)
- ANPEP (alanyl aminopeptidase, membrane)
- NPEPL1 (aminopeptidase like 1)
- RFPL2 (ret finger protein like 2)
- ENTREP3 (endosomal transmembrane epsin interactor 3)
- CEP76 (centrosomal protein 76)
- GDI2 (GDP dissociation inhibitor 2)
- HUS1 (HUS1 checkpoint clamp component)
- SERPINB3 (serpin family B member 3)
- SLC17A2 (solute carrier family 17 member 2)
- POLR2J (RNA polymerase II subunit J)
- SPN (sialophorin)
- DRD1 (dopamine receptor D1)
- PODXL (podocalyxin like)
- EPHB2 (EPH receptor B2)
- PLSCR4 (phospholipid scramblase 4)
- PLOD2 (procollagen-lysine,2-oxoglutarate 5-dioxygenase 2)
- EAF2 (ELL associated factor 2)
- SERPINB13 (serpin family B member 13)
- RIMS2 (regulating synaptic membrane exocytosis 2)
- PRKAG2 (protein kinase AMP-activated non-catalytic subunit gamma 2)
- LOC145678
- SSTR3 (somatostatin receptor 3)
- SLC22A5 (solute carrier family 22 member 5)
- SNAPC3 (small nuclear RNA activating complex polypeptide 3)
- DNTTIP2 (deoxynucleotidyltransferase terminal interacting protein 2)
- SRGN (serglycin)
- VWA7 (von Willebrand factor A domain containing 7)
- SLC3A2 (solute carrier family 3 member 2)
- SPINK2 (serine peptidase inhibitor Kazal type 2)
- PBX1 (PBX homeobox 1)
- CDH3 (cadherin 3)
- EDA2R (ectodysplasin A2 receptor)
- RGS5 (regulator of G protein signaling 5)
- PLS3 (plastin 3)
- SLC29A1 (solute carrier family 29 member 1 (Augustine blood group))
- DNMT3L (DNA methyltransferase 3 like)
- RNASEH2A (ribonuclease H2 subunit A)
- IL6ST (interleukin 6 cytokine family signal transducer)
- DSG2 (desmoglein 2)
- EGFR (epidermal growth factor receptor)
- SQLE (squalene epoxidase)
- ADGRE5 (adhesion G protein-coupled receptor E5)
- PMEPA1 (prostate transmembrane protein, androgen induced 1)
- NRP2 (neuropilin 2)
- SDHAF3 (succinate dehydrogenase complex assembly factor 3)
- RADX (RPA1 related single stranded DNA binding protein, X-linked)
- ITCH (itchy E3 ubiquitin protein ligase)
- SLC22A1 (solute carrier family 22 member 1)
- RFX1 (regulatory factor X1)

Down-regulated or lower (73):
- CEP85 (centrosomal protein 85)
- DDX31 (DEAD-box helicase 31)
- IL13RA1 (interleukin 13 receptor subunit alpha 1)
- ARMC9 (armadillo repeat containing 9)
- CHD4 (chromodomain helicase DNA binding protein 4)
- KLK13 (kallikrein related peptidase 13)
- ACSBG1 (acyl-CoA synthetase bubblegum family member 1)
- CSH1 (chorionic somatomammotropin hormone 1)
- AAK1 (AP2 associated kinase 1)
- MYDGF (myeloid derived growth factor)
- AOAH (acyloxyacyl hydrolase)
- JADE2 (jade family PHD finger 2)
- IGFBP6 (insulin like growth factor binding protein 6)
- AGXT (alanine--glyoxylate aminotransferase)
- ANXA11 (annexin A11)
- FUBP1 (far upstream element binding protein 1)
- SEC23A (SEC23 homolog A, COPII component)
- TEDC2 (tubulin epsilon and delta complex 2)
- VPS26C (VPS26 endosomal protein sorting factor C)
- HMMR (hyaluronan mediated motility receptor)
- EED (embryonic ectoderm development)
- APBB2 (amyloid beta precursor protein binding family B member 2)
- RAB27A (RAB27A, member RAS oncogene family)
- INF2 (inverted formin 2)
- NTRK2 (neurotrophic receptor tyrosine kinase 2)
- C19orf53 (chromosome 19 open reading frame 53)
- ATP2B3 (ATPase plasma membrane Ca2+ transporting 3)
- ADAMTS7 (ADAM metallopeptidase with thrombospondin type 1 motif 7)
- TAPT1 (transmembrane anterior posterior transformation 1)
- LAMA2 (laminin subunit alpha 2)
- PIGF (phosphatidylinositol glycan anchor biosynthesis class F)
- CCL17 (C-C motif chemokine ligand 17)
- CLCNKB (chloride voltage-gated channel Kb)
- GATA3 (GATA binding protein 3)
- PTK2B (protein tyrosine kinase 2 beta)
- ERC2-IT1 (ERC2 intronic transcript 1)
- BRD4 (bromodomain containing 4)
- CFLAR (CASP8 and FADD like apoptosis regulator)
- HLA-DOA (major histocompatibility complex, class II, DO alpha)
- DKK3 (dickkopf Wnt signaling pathway inhibitor 3)
- AKR1A1 (aldo-keto reductase family 1 member A1)
- ALPL (alkaline phosphatase, biomineralization associated)
- PCM1 (pericentriolar material 1)
- GTF2E2 (general transcription factor IIE subunit 2)
- GPRASP3 (G protein-coupled receptor associated sorting protein family member 3)
- BLVRA (biliverdin reductase A)
- AP1M2 (adaptor related protein complex 1 subunit mu 2)
- TBX10 (T-box transcription factor 10)
- TWF2 (twinfilin actin binding protein 2)
- DZIP1 (DAZ interacting zinc finger protein 1)
- COL10A1 (collagen type X alpha 1 chain)
- ATP9B (ATPase phospholipid transporting 9B)
- CHRD (chordin)
- C6orf62 (chromosome 6 open reading frame 62)
- AMELY (amelogenin Y-linked)
- KCNJ1 (potassium inwardly rectifying channel subfamily J member 1)
- CSGALNACT2 (chondroitin sulfate N-acetylgalactosaminyltransferase 2)
- B4GALT4 (beta-1,4-galactosyltransferase 4)
- AAGAB (alpha and gamma adaptin binding protein)
- IL16 (interleukin 16)
- DPM3 (dolichyl-phosphate mannosyltransferase subunit 3, regulatory)
- AICDA (activation induced cytidine deaminase)
- DCAF8 (DDB1 and CUL4 associated factor 8)
- RACK1 (receptor for activated C kinase 1)
- BABAM2 (BRISC and BRCA1 A complex member 2)
- DCAF6 (DDB1 and CUL4 associated factor 6)
- CNOT8 (CCR4-NOT transcription complex subunit 8)
- AOX1 (aldehyde oxidase 1)
- AKIRIN2-AS1
- ADAM23 (ADAM metallopeptidase domain 23)
- FPGS (folylpolyglutamate synthase)
- CD8B (CD8 subunit beta)
- STAMBP (STAM binding protein)
